Organism: Homo sapiens
Source: Harmonizome dataset Carcinogenome Chemical Perturbation Carcinogenicity Signatures
Set type: small molecule perturbation
Association: gene-small molecule perturbation associations by differential expression of gene following small molecule perturbation
Measurement: gene expression by L1000 assay

Increased expression (29):
- RPP38 (ribonuclease P/MRP subunit p38)
- TREM1 (triggering receptor expressed on myeloid cells 1)
- P4HTM (prolyl 4-hydroxylase, transmembrane)
- ABCC5 (ATP binding cassette subfamily C member 5)
- TLR4 (toll like receptor 4)
- AGL (amylo-alpha-1,6-glucosidase and 4-alpha-glucanotransferase)
- MAP7 (microtubule associated protein 7)
- PRKCH (protein kinase C eta)
- NENF (neudesin neurotrophic factor)
- PFKL (phosphofructokinase, liver type)
- PIH1D1 (PIH1 domain containing 1)
- CCNA1 (cyclin A1)
- FZD7 (frizzled class receptor 7)
- SSBP2 (single stranded DNA binding protein 2)
- HSPA14 (heat shock protein family A (Hsp70) member 14)
- HYOU1 (hypoxia up-regulated 1)
- KLHL9 (kelch like family member 9)
- GPATCH8 (G-patch domain containing 8)
- ZNF430 (zinc finger protein 430)
- GEMIN6 (gem nuclear organelle associated protein 6)
- KIAA0319L (KIAA0319 like)
- MAPKAPK2 (MAPK activated protein kinase 2)
- TOR3A (torsin family 3 member A)
- MAP3K20 (mitogen-activated protein kinase kinase kinase 20)
- NUCKS1 (nuclear casein kinase and cyclin dependent kinase substrate 1)
- UPF2 (UPF2 regulator of nonsense mediated mRNA decay)
- POLE2 (DNA polymerase epsilon 2, accessory subunit)
- TNIP1 (TNFAIP3 interacting protein 1)
- ZNF253 (zinc finger protein 253)

Decreased expression (45):
LDHD, PLK1, TSEN2, POLR2I, HSD17B11, UGDH, GDF15, PCNA, OXA1L, GNAS, HMG20B, GRWD1, YME1L1, ACAA1, LCMT1, ATG16L1, COX6B1, UQCRC2, SLC43A1, IL37, TBCB, INSL5, CROT, FXYD5, HLA-DMA,
RBM15B, C1RL, MED4, PRAME, AKAP13, LRFN3, PPM1A, NUDT13, FMO5, MS4A12, OLFML3, UGT2B10, OGN, TGFB1I1, KCNMB1, GPR87, RINT1, CD69, HDAC1, COPS4

Gene set: CRCGN011_HEPG2_24H:L24
retrorsine 0.6 um perturbation at 24 h in HEPG2 (Carcinogenome)
